Organism: Homo sapiens
Source: Harmonizome dataset Carcinogenome Chemical Perturbation Carcinogenicity Signatures
Set type: small molecule perturbation
Association: gene-small molecule perturbation associations by differential expression of gene following small molecule perturbation
Measurement: gene expression by L1000 assay

Increased expression (4):
PPARG GRB10 MAMLD1 ADO

Decreased expression (5):
- S100A8 (S100 calcium binding protein A8)
- DIPK1A (divergent protein kinase domain 1A)
- SCYL3 (SCY1 like pseudokinase 3)
- PLS1 (plastin 1)
- RND3 (Rho family GTPase 3)

Set: CRCGN015_MCF10A_48H:F09
hexachlorocyclopentadiene 11.27 um perturbation at 48 h in MCF10A (Carcinogenome)
